Dimethylfumarate Dmf-Induced Tc17 Cd8 GSE116866 2
Mus musculus, Enrichr library RNAseq Automatic GEO Signatures Mouse

Study: GSE116866
Set type: genes differentially expressed between conditions of a GEO RNA-seq study

Up-regulated or higher (250):
H2ac10, S2bpcox16, Bpnt1, H2-T27, Gm10273, Sdhc, Stk39, Sap18, Lix1l, Sptssa, Snapc5, Klhl12, Ggct, 1810030O07Rik, Mrpl57, Dbr1, Gng10, Eif1, H2ac13, Llph-ps2, Abcd3, Palm, Ctdsp2-ps, Cntd1, Qser1,
Vat1, Cox7a1, Mplkipl1, Prss16, Plekha1, Adarb2, Slc44a1, Hmgb3, Gm11249, Alcam, Prkar2b, Prr22, Tmod1, Rpp21, Gm8355, Arhgap17, H1f3, H2bc3, H3c10, Trav14n-3, Snrnp48, Csf1, Gm12715, A730015C16Rik, Map3k10,
Hmg20b, Pdcd5-ps, Mrpl22, Zfp691, H3c3, Gtf2h5, Dynlt1a, Rex1bd, Carmil3, Abhd5, Zfp991, Dmac2l, Praf2, Pole4, Trav12d-2, GM28048, 2310033P09Rik, Sf3b6, Usp2, Rnaseh2c, Trappc1, Nrip3, H2bc11, Iigp1, Rassf8,
Etv4, Timm8b, GM26602, Rps3a2, Snrpb2, Zfp422-ps, Ptrhd1, Mrps25, Ube2a, Gm13092, Asnsd1, Uqcrq, Spp1, Glipr1, Rtl8a, Kif13a, Paqr3, H3f3b, Ring1, Gm9493, Gm4459, Nsmce3, Aplf, Trav14d-3-dv8, Sh2b2,
Ccdc71l, Galns, Stk3, Tbca, Prkca, Fos, Ddx11, Trit1, Scly, Enpp5, Rpl19-ps1, Rtn3, Dock4, Magohb, Abcb4, Mgst3, Yaf2, Cisd1, Pigx, Tmem242, Zhx3, Mrpl52, Atn1, Tm2d3, Ppp1r15a,
Smim11, Gm12070, Dpf1, Aptx, Cfb, Tpt1-ps5, Mcm9, Sec22a, Lmo4, Nrgn, Pde4c, Uqcrh, Rpl23a-ps3, Pecr, Slc16a13, Fam174a, Gm11847, Rabgef1, Tomm7, Qdpr, H2ac4, Fst, Gm10241, Dusp1, Neto2,
Srrd, Capsl, Gng5, Galnt2, Acsl3, Mrps15, Phospho1, Pcbd2, Spry2, a, Sod1, Nadk2, Pdss2, Smoc1, Tjp2, Zfp862-ps, 1810049J17Rik, H3c1, Tmem86a, Etv5, H2ac19, Agpat1, Sco1, Cks2, Palld,
Zfp9, Rpl17-ps8, Sec23a, Rsph3a, Yif1a, Gm10221, Synpo, Fam177a2, Trbv1, Cby1, Fkbp2, Rps10-ps2, Spag4, Morn2, Gapdh-ps16, Gm17509, Gm29094, Dgat2, Gm5776, Klc3, Lactb, Trav16d-dv11, Ccdc85b, Trav12n-2, Ate1,
C1qtnf12, Gm14308, Gm11425, Prdx4, Epcam, Trav10d, Pin4-ps, Phlda1, Rps27a-ps3, Casp3, Lcmt1, Carhsp1, Smim26, Il1rl1, Dcaf4, H2bc14, Rgs1, Ttc1, B4gat1, Tapbpl, Fzd6, Clec16a, Fut8, Trav7d-3, Gadd45gip1,
Tmem11, Eml2, Tmem121b, Ifi35, Gm28437, Mrps6, Rpa3, Gm12669, Ppp2r3a, Emid1, Myo3b, Tnfrsf9, Senp8, mt-Nd3, Fam50a, Xntrpc, Tmem126a, Gm2541, Med29, Tmem240, Gm14648, Runx2, Snrpf, Rpgrip1l, Qtman

Down-regulated or lower (250):
Dpy19l3, Enox1, Pglyrp2, Hdac4, Rpl18-ps1, Gm3052, Itgam, Lin37, Thada, Gm15515, Cd24a, GM20721, Gpr55, Gm4540, Acvrl1, Trav14-2, GM10801, Gm12346, Snx22, 1500011B03Rik, Med18, Srgap1, Egln3, Adgrg5, Zfp827,
Ca13, Gm16223, Apbb1, Rmnd1, Neu1, Fbxl9, Matn2, Plcg2, Gpr132, Clcn6, Cgref1, Igf2bp2, Gm14434, Fzd7, Dnal1, Il7r, Tssk4, Dnaaf5, Fut7, Grb7, Tnfrsf25, Gm11960, Lpar3, Ldlrad4, Ramp1,
Sema4d, Triml1, Gm11225, Zbed6, Tspan9, Ecm1, GM10717, Plekhf1, GM11168, Ccdc63, P4ha1, Slc41a3, Pltp, Tspan14, Ly6a, Efemp2, C920009B18Rik, Sord, Prrt1, Dgat1, Cxcr5, Emilin1, Ccr6, Gm3200, Serpinb1a,
Crispld2, Ubac2, Mctp2, Egln2, Espn, Jmy, Gm3695, Det1, Hpse, Mlst8, Ifitm1, Gm21811, Ppp1r14c, Sting1, Itga10, Wwc2, Cysltr2, Rab11b, Trib2, Gtf2ird2, Klrb1f, Mc1r, Wee1, Ppfibp1, Fahd2a,
Il17re, GM10719, Alpk2, Gm15823, Frs3, Myo1g, Apold1, Lix1, Themis, Smpd1, GM17535, Itpr3, Hopx, Gm14150, Gm5786, Tnfrsf11a, Rora, Esrp2, Mgll, Gm20656, Kmt2b, Zfp354c, Grk1, Pyroxd1, Stx2,
Zfp593os, Fchsd2, Slc37a4, Gm6170, Lair1, Slc7a14, Trav7-2, Gm16077, Tmeff2, Gm14760, Ahdc1, Plk2, Gpr183, Mpp2, Ly6c2, Klhl17, Gm15725, H2ac25, BC035947, Cercam, Il1r1, GM10721, Gmeb1, Il1rl2, Galnt4,
Trpc4ap, F2rl3, Coxfa4l3, Mapk7, Gm15459, Cspg5, CR936839.1, Gm4735, Zfp26, Bcl3, Gm45234, Snx21, Npas1, Myadm, Cd101, Tc2n, Hipk2, Ralb, Ccr5, GM10800, B4galt3, Axl, Rgs11, Trav7-3, GM43738,
B3gnt2, Ltb4r1, GM21738, Atp5mc2, Gcnt1, IL1F9, A630010A05Rik, Zfp965, Ces5a, Rpl6l, Bend5, Gm43442, Sgk1, Rasgrp4, Gm7609, Gm6210, Heatr5a, Rsph3b, Jag2, Stard13, Ttn, Gm13464, Capn3, Kat6b, Ms4a7,
Gm17538, Cfap96, Zc3h3, Cx3cr1, Agbl5, Spef1, Pop7, Lrrc8c, Rnd1, Elovl6, Zfp169, Nbeal2, Furin, Gnb5, Chd3, Sox5, Zfp532, Rdh5, Map3k8, Lpl, GM10718, Gbp10, Col9a3, Itpk1, Gpr15,
Lilrb4a, Hsd3b2, Eno3, Fbxo17, Cyb5a, Adam22, Reg2, Gm10036, Mterf1b, Plcxd1, Ncf4, Zfp697, Gm14391, Fkbp1b, Gm8425, Pkd1l2, Jup, GM10715, Acsbg1, Syngr4, Zfp296, Rpusd2, Aqp9, Ctss, Actg-ps1
